# Nfe2l2 KO mouse GSE18344 sample 962

Organism: Mus musculus
Source: Enrichr library Gene Perturbations from GEO
Set type: genes differentially expressed after knockdown, knockout, mutation or overexpression of the named gene
Resource: http://www.ncbi.nlm.nih.gov/geo/

Up-regulated or higher (292):
2310001H17Rik, 2310001K24Rik, 2810410D24RIK, 2900001G08Rik, 6720403M19RIK, 9030425L15Rik, A630052C17Rik, A930018M24Rik, Acaca, Ackr1, Acot1, Actn2, Adig, Adipoq, Adtrp, Agpat2, AI449212, Aldh1b1, Amhr2, Amy1, Anxa9, Aoc3, Arxes1, Arxes2, Atp13a4,
B130021B11Rik, B230114P17Rik, Baiap2l1, Baiap3, BB144871, Bche, Bex1, Bex2, Bex4, C1qtnf3, C230007H23Rik, C2cd4b, Ca3, Calca, Calml3, Casq2, Catspere2, Ccdc122, Ccl17, Ccl27al, Cd163, Cd200r4, Cd207, Cd209g, Cdh13,
Ceacam10, Cfd, Chia1, Cidea, Cidec, Ckm, Ckmt2, Clybl, Cmya5, Cnmd, Cnr1, Colgalt2, Comp, Corin, Cox6a2, Cox7a1, Cox8b, Cpt1b, Cpt1c, Csrp3, Cst8, Ctdp1, Ctse, Ctsk, Cxcl13,
Cxcl3, Cybrd1, Cyp26b1, Cyp2e1, D10Bwg1070e, D5Ertd505e, D9Ertd720e, Dcaf17, Ddt, Dgat2, Dhrs7c, Dmbt1, E330020D12Rik, Echdc3, Egfl8, Eln, Elovl6, Emc9, Eno2, Eno3, Ephx2, Esm1, Fabp4, Fasn, Fbp1,
Fcna, Fgf12, Fhl2, Fhod3, Flt3, Folr2, Frem1, Fsd2, Fst, Galnt15, Gdf10, Gdnf, Gdpd3, Glp1r, Gm19990, Gm2192, Gm3892, Gm3893, Gm4432, Golm2, Grin2c, Gsn, Gstt1, Gys2, H19,
H2-Ea, H2-Q10, H2-Q5, H2ac19, H2bc21, H3c15, H3c2, H4c3, Hamp, Has3, Haus5, Hdhd3, Heyl, Hmgcs2, Hoxa2, Hrc, Ighg1, Itgb1bp2, Itgbl1, Kif7, Klhl41, Klra17, Krt15, Krt5, L3hypdh,
Ldb3, Lgals4, Lmcd1, Lmod1, Lmod2, Ltf, Lum, Map3k6, Mb, Mcoln3, Me3, Mela, Metap1d, Mettl8, Mlip, Morn4, Mrap, Mrap2, Mrgprf, Mtif3, Muc16, Mybpc3, Mybphl, Myh6, Myh7,
Myl1, Myl3, Myl4, Myl7, Mylk3, Myom1, Myom2, Myoz2, Nap1l5, Ndrg4, Negr1, Nfil3, Nid2, Nmnat2, Npl, Nppa, Nptx1, Npy, Nt5dc2, Obscn, Omd, Otop1, P2rx5, Pam, Pbld2,
Pcdh7, Pck1, Pcp4, Pcp4l1, Pcx, Pdk4, Pfkfb1, Pgam2, Pla2g4f, Plekhd1, Plin4, Pln, Rbp7, Popdc2, Ppp1r16b, Mbp, Prmt8, Proz, Prss22, Prss30, Psca, Pygm, Qpct, Rbm20, Rbm45,
Retn, Retsat, Rwdd2a, Ryr2, Scara3, Sec16b, Sectm1a, Sp5, Sfxn4, Sgca, Six5, Slc13a2, Slc25a29, Slc27a1, Slc27a3, Slc2a4, Slc47a1, Sln, Smoc2, Smpx, Snai1, Sncg, Sox13, Spata31f1b, Spdyaos,
Spink4, Srl, St6galnac4, St8sia2, Sult5a1, Sybu, Tcap, Tecrl, Tesk2, Thbs3, Thrsp, Tle6, Tmem182, Tmem45b, Tmem59l, Tmod4, Tnfsf9, Tnnc1, Tnni3, Tnnt1, Tnnt2, Tnnt3, Trarg1, Trgv3, Trim12c,
Trim54, Trim63, Trim68, Tsacc, Ttc21b, Ttn, Tubb4a, Ucp1, Upf1, Uts2r, Vsig4, Wdr19, Xlr3b, Zbtb39, Zfp661, Zfp949, Zfp994

Down-regulated or lower (308):
0710001D07Rik, 1700097N02Rik, 2310050P20Rik, 2310058N22Rik, 2510017J16Rik, 5430410E06Rik, Grp, 5930427L02Rik, 6030451C04Rik, 9130221J17Rik, 9530082P21Rik, A130004G11Rik, A130071D04Rik, A530030E21Rik, Abcb6, Abcc1, Abcc3, Abcc4, Acox2, Acsm1, Adat2, Adcyap1r1, Adh7, Adi1, Agrp,
AI314760, AI506816, AI661384, Akr1b8, Alas2, Aldh3a1, Aoc1, Aox1, Aox3, Aplnr, Apol7a, Apol7c, Armc3, AU040972, AW557046, Bach1, Bbof1, BC018473, BC023105, BC023969, BC048546, Blvrb, Bmpr1b, Bnipl, Bpgm,
Bpifa1, Bpifb1, C5ar1, C80889, Cbr3, Ccl20, Ccl5, Ccr6, Cd209b, Cd276, Cd300lb, Cd5, Cd79a, Cd8b1, Cdhr3, Cdhr4, Cep135, Cep70, Ces1e, Ces1f, Ces1g, Cfap52, Cfap53, Clec1b, Clec3b,
Clec4d, Clec4e, Clec4n, Creg1, Csf3r, Ctsw, Cwc22, Cxcl5, Cyp1a1, Cyp1b1, Cyp2a5, Cyp3a13, Cyp4f39, D15Wsu126e, D17H6S56E-5, D1Ertd564e, D2Ertd612e, D5Ertd255e, D730035F11Rik, Dbp, Cr2, Dep1, Dnai3, Dnajb14, Ear1,
Efcab10, Lbp, Elf5, Entpd5, Ercc6, Erdr1x, Fabp1, Fads2, Fat3, Fcmr, Fetub, Fgfbp1, Fli1, Fmo3, Ftl1, G530011O06Rik, G6pd2, G6pdx, Gclc, Gclm, Gdpd2, Gipc2, Glo1, Glycam1, GM2397,
Gm2590, Gm2897, Gm3373, Gm3579, Gm39079, Gm4354, Gm6756, Gp2, Gpr174, Gpr176, Gpx2, Gss, Gsta1, Gsta2, Gsta3, Gsta4, Gstm1, Gstm2, Gstm3, Gsto1, Gstp1, Gsr, Gypa, Gzma, Gzmb,
H2-Aa, H2-L, H2-Oa, H2-Ob, H2-Q2, H2-Q6, H2-Q7, H2-Q8, H2-T24, Hepacam, Hmox1, Hpn, Hsh2d, Idh1, Ifi44, Igfbp2, Igha, Ighg2b, Igkv12-46, Igkv6-15, Igkv6-23, Igkv6-25, Igkv8-30, Igkv9-120, Iglc2,
Iglv1, Ikbkg, IL1F9, Il22ra2, Il2rb, Irag2, Irf7, Itgb6, Itln1, Jchain, Kcnj10, Kcnk2, Krt85, Lama1, LOC100504128, LOC381765, LOC433053, LOC552901, LOC75771, Lrat, Lrguk, Ly6d, Lypd2, Lypd6b, Lyve1,
Map10, Marco, Mcoln2, Mdh1b, Meig1, Mest, Mgst2, Mir692-1, Mirt1, Mmp13, Mmp19, Ms4a1, Ms4a4c, Ms4a6c, Mthfd1l, Mzb1, Ncr1, Nfe2l2, Nkg7, Nkx2-1, Npr3, Nqo1, Nr1d1, Nudt11, Oas1a,
Oas2, Oasl1, Orm2, Osgin1, Padi4, Pfdn2, Pgd, Ggt1, Pglyrp1, Pilrb1, Pir, Pla2g2d, Pla2g4b, Pon1, Ppbp, Prdx6, Prr29, Ptgr1, Ptprc, Ptprcap, Rassf6, Reg3g, Retnla, Rnf128, Rprml,
Rsad2, S1pr5, Saa1, Saa2, Samd12, Scgb3a1, Serpina10, Serpind1, Siglecg, Slc11a1, Slc16a11, Slc16a12, Slc1a4, Slc23a2, Slc25a12, Slc2a1, Slc39a4, Slc40a1, Slc48a1, Slc4a1, Slc5a3, Slc7a11, Slfn4, Slfn8, Slitrk6,
Snca, Speer4f1, Spib, Spta1, Sptssb, Srxn1, St8sia6, Stk25, Sult1d1, Taldo1, Tent5c, Tff2, Thnsl2, Tlcd2, Tmem106c, Tmem117, Tmem232, Tmem252, Tmem71, Tmt1a3, Tnfrsf13c, Tnn, Trav9d-3, Treml4, Trim30d,
Trim34a, Trim5, Ttc9, Tubb1, Txnrd1, Ugt1a10, Vill, Zbed6

Study: GSE18344
